Gene set: CPC004 VCAP 6H-brazilin-10.0
Species: Homo sapiens
Database: Enrichr library LINCS L1000 Chem Pert
Set type: genes differentially expressed after treatment with a drug or compound
Resource: https://clue.io/

Up-regulated or higher (111):
DMAC2, NOP14-AS1, BSPRY, NREP, PLXDC1, HEMK1, PHGDH, MAIP1, ABCC2, RETREG2, CAT, STXBP2, DUSP10, HSP90B1, PRDX6, CRBN, AURKA, NUP85, SKIC2, APOE, MPC2, CASKIN2, ERLIN1, CD81, CYP2W1,
TMEM97, IGFBP1, STX1A, CCDC59, ASRGL1, NOX4, CELA2B, ERG, MELK, SMG7-AS1, GRID2, C11orf71, ANXA2P1, CNDP2, DYNC2LI1, GNL2, DCAF10, ST18, NELFCD, NOTCH1, CIB2, ALDH18A1, MNAT1, CLTA, ARRB2,
AASS, ADH5, COX7A2, CDKN1C, CPA4, AGK, RPL39L, DICER1, CDHR1, CTF1, CLN3, RBM15B, CALU, RRP8, CRISP3, CA14, GPD2, PRCP, TP53, HSPH1, EPOR, BABAM2, ENPP1, TRIM13, HNF4G,
ANKRD12, SLC27A3, ATP1A1, BMP2, DPF2, CRK, HSD17B11, NTRK2, EP300, C2CD5, ZNF586, ZSCAN5A, UBE3B, ARHGAP35, EIF1AX, EIF1B, C5, ADD3, CD40, CDKN2D, JUN, SLC38A7, HEG1, POLG2, CBLL1,
CCKAR, CCL25, CCNA2, COL8A2, COPS7A, CBL, KIF5C, PTK2B, STIMATE, GULP1, PTPRC

Down-regulated or lower (56):
- OR10J1 (olfactory receptor family 10 subfamily J member 1)
- KDSR (3-ketodihydrosphingosine reductase)
- YRDC (yrdC N6-threonylcarbamoyltransferase domain containing)
- ZNF669 (zinc finger protein 669)
- GMDS (GDP-mannose 4,6-dehydratase)
- IL13RA1 (interleukin 13 receptor subunit alpha 1)
- CHN2 (chimerin 2)
- CDC42BPA (CDC42 binding protein kinase alpha)
- KAZN (kazrin, periplakin interacting protein)
- DNMT1 (DNA methyltransferase 1)
- CARD10 (caspase recruitment domain family member 10)
- IDH3G (isocitrate dehydrogenase (NAD(+)) 3 non-catalytic subunit gamma)
- ANO10 (anoctamin 10)
- ATP8B2 (ATPase phospholipid transporting 8B2)
- TUBB6 (tubulin beta 6 class V)
- ADK (adenosine kinase)
- SNX27 (sorting nexin 27)
- KLHL22 (kelch like family member 22)
- NRAS (NRAS proto-oncogene, GTPase)
- SNTB2 (syntrophin beta 2)
- ASGR1 (asialoglycoprotein receptor 1)
- FXYD7 (FXYD domain containing ion transport regulator 7)
- ALDOA (aldolase, fructose-bisphosphate A)
- SEC61A2 (SEC61 translocon subunit alpha 2)
- ARHGAP25 (Rho GTPase activating protein 25)
- ALDH9A1 (aldehyde dehydrogenase 9 family member A1)
- IL16 (interleukin 16)
- CRLF1 (cytokine receptor like factor 1)
- CLEC1B (C-type lectin domain family 1 member B)
- SMNDC1 (survival motor neuron domain containing 1)
- RECK (reversion inducing cysteine rich protein with kazal motifs)
- ADRA1A (adrenoceptor alpha 1A)
- PIK3C3 (phosphatidylinositol 3-kinase catalytic subunit type 3)
- CNOT4 (CCR4-NOT transcription complex subunit 4)
- KLHL23 (kelch like family member 23)
- CTTN (cortactin)
- CD24 (CD24 molecule)
- PMS2P5 (PMS1 homolog 2, mismatch repair system component pseudogene 5)
- CDC42 (cell division cycle 42)
- OR2W1 (olfactory receptor family 2 subfamily W member 1)
- ETF1 (eukaryotic translation termination factor 1)
- COX5B (cytochrome c oxidase subunit 5B)
- AGPAT1 (1-acylglycerol-3-phosphate O-acyltransferase 1)
- MAPKAPK2 (MAPK activated protein kinase 2)
- COPB2 (coat protein complex I subunit beta 2)
- COLGALT2 (collagen beta(1-O)galactosyltransferase 2)
- H2AC4 (H2A clustered histone 4)
- PGRMC1 (progesterone receptor membrane component 1)
- HS6ST1 (heparan sulfate 6-O-sulfotransferase 1)
- COPZ1 (coat protein complex I subunit zeta 1)
- AGER (advanced glycosylation end-product specific receptor)
- CLN3 (CLN3 lysosomal/endosomal transmembrane protein, battenin)
- CCDC144A (coiled-coil domain containing 144A)
- GABBR2 (gamma-aminobutyric acid type B receptor subunit 2)
- PAK6 (p21 (RAC1) activated kinase 6)
- AIF1 (allograft inflammatory factor 1)
